7d ETP
Rattus norvegicus, Enrichr library TG GATES 2020

Set type: genes differentially expressed in rat or human cells and tissues after a compound
Resource: https://toxico.nibiohn.go.jp/english/

Genes (98):
Abcg8 Acsf2 Aggf1 Anxa3 Ap1s2 App Aurka Axl Bbs2 Bub1 Camk2d Capg Casp1 Ccdc77 Ccl6 Ccnb1 Ccnb2 Cd38 Cd53 Cd5l Cd74 Cdkn3 Cib2 Ciita Clec4f
Cngb1 Col26a1 Crip1 Ctss Dguok Dpy19l3 Evi2b Ezr Fabp4 Fbn1 Fcgr1a Fcgr3a Fgl2 Flii Galnt14 Gask1b Gbp2 Gga2 Glipr1 Hapln1 Hck Hmmr Hopx Igg-2a IGHM
Igll2 Igsf6 Il2rg Ilf3 Itgae Itgb2 Knstrn Cdk1 Lgals1 LOC100910973 LOC100911030 LOC102553917 LOC102554883 Lpxn Ly6e Ly86 Ms4a6a Myo7b Naaa Napsa Ncapd2 Nek1 P2rx5 Paip1 Pak1ip1
Pla2g4a Plin3 Pltp Prkcb PRSS43 Prune2 Ptgs1 Pycard Rasl10a Ripk3 RT1-Da RT1-Db1 Sirt3 Slc8a1 Slfn3 Smim1 Spc25 Tifa Tlr8 Tmem144 Tmem47 Tspo Ube2t
